Gene list: Striatum RNA M13 Module (Salmon) PMID26900923
Species: Homo sapiens
Database: Enrichr library HDSigDB Human 2021
Study: PMID:26900923
Set type: gene signatures collected for Huntington's disease research
Resource: https://www.hdinhd.org/

Genes (700):
RBAK, CHIC2, LRRCC1, STOM, SLC20A1, LAGE3, USP35, TNFAIP3, ZNF174, NUDT16, CGAS, PLAGL2, DUSP22, MMS19, CRB3, SLC35A1, MCM2, IL20RB, KY, PARL, ERCC6L2, ZNF606, PIK3IP1, PIAS3, LRRC39,
POFUT3, PUS7L, SAMSN1, SLC25A30, CHST12, SLC25A40, TNNI1, MICALL2, ZNF346, ZFAND4, RARS2, SLCO5A1, HELB, BIN3, EHHADH, TRUB1, COG2, GOLGA5, CLDN20, CCDC183, DTWD2, CBR4, PLA2G4D, AGBL3, HID1,
GANC, TMEM203, LCK, STRADA, THTPA, ACCS, SPATA7, ZNF45, HAUS2, ZNF518A, PLSCR3, TMEM45A, LPAR6, NANOS3, SLC16A4, SLC23A4P, PAFAH2, SLCO1A2, SEPHS2, MANSC1, STX3, MAP3K21, FAM246C, GP5, DMRTC1B,
TRDMT1, CCZ1, ELMO3, TNIP2, XPA, TNFRSF9, SKIDA1, FCN1, TBC1D7, OVOL1, EFCAB7, TMEM86A, NUP210, SSR3, RBMX2, PXMP4, MTBP, TEX35, KRT26, PSKH1, ARHGEF33, MOB3C, ACOT6, THEM4, RAB33A,
ETFRF1, TK2, ABCB1, SP2, DCP1B, NDST2, BRCA2, SLC60A2, ZNF329, H3-3A, TRIM80P, ITGB3, PTPN6, NXPE4, CD276, DNAJB3P, ALKBH3, FLAD1, RSAD1, APH1B, UBOX5, CCZ1B, EIF2A, PALB2, IRF6,
EIF5, GSTA5, TACC3, TGIF2, ZNF729, UFL1, PRKAB1, WDHD1, GSTZ1, SPRY1, FAN1, RIPK2, HDGFL3, ZNF436, CR2, KDM4E, ALDH3B1, GALNT5, PIGH, ABRAXAS1, IZUMO4, LCA5L, OACYLP, SHPK, SLC19A1,
FBXL4, PLEK, PCYOX1, PSD4, NEURL3, SLC35F2, MMP11, FRA10AC1, ALDH1B1, POP4, METTL25, NINL, ADAMTS16, DELE1, GTF2A2, ADAMTS20, SOX9, TMEM17, RPAP3, H3-5, RFESD, PRC1, MLH1, FAM228B, MR1,
FAM181A, LIAS, FAM246B, ZNF208, ABHD18, RDH16, TMEM266, FAM135A, TFRC, ACSL1, POLQ, TNRC6C, ERMARD, PIK3CG, FBXO16, CYP4F12, VMAC, TYW3, PLCD3, HEMK2, IDO2, GTPBP10, RBM33, TARBP2, GK5,
CYP4F3, SLC39A8, KLHL10, EEF1AKMT2, FBXO48, PIGM, ZNF791, CDNF, RPAP2, MAMSTR, FBXO5, TRPV4, NEMP2, NPHP3, HAUS6, MTRF1, FUBP3, KLHL36, AIM2, PEX3, RFT1, CBX2, SLC25A47, SPACA6, CMPK2,
TAB1, BRME1, SLC6A12, CCDC142, FAM76B, SLC24A5, TCTA, AGBL5, SLC17A9, ZNF280C, FRG2, RBM26, RAB3D, GP1BA, CCDC57, NSUN6, OXSM, CC2D1B, CLDN23, KRT77, ALDH3B2, CTBS, PDGFRB, ZNF124, PARN,
ABHD14B, BEND5, SLC25A35, BTG2, MORC2, TOB1, BCL7A, SCPEP1, ANKRD28, VSIG10, RAB42, DCST1, STAT5A, CD33, EMILIN3, LACC1, TCEANC, POU3F2, SUGP1, GPR157, ZSCAN12, RCCD1, ARMC10, CCDC125, FBN1,
PECR, RABL3, TNFSF10, ALPL, TFAP4, FBXL20, POU2F2, MARVELD1, H6PD, METTL14, MCAT, DUSP16, CLEC14A, FECH, APTX, FOXRED2, KIF24, ZNF878, SGMS1-AS1, APCDD1, MCCC2, DTD2, KCTD12, DUS4L, ALOX12,
LDLR, CYP4F11, KDM4F, TMEM186, P2RY13, PBLD, DARS2, AHR, HAUS1, XPC, CCDC62, PLEKHH3, ZNF784, ZNF839, FPGS, MTHFR, ZNF286B, FRG2B, TAP1, EPHB1, PFKFB2, NANOS2, TRMU, TMEM220, CDC14C,
THPO, CAMKMT, PSMF1, TRIM24, FNBP4, FGF23, DNAJC10, SELENOV, GIN1, UVSSA, PLSCR1, DPM1, ZFP28, MIRLET7A3, CNTN3, FCER2, BTF3L4, PLD6, NAPSA, POLE, ATP13A5, B9D1, CHRAC1, AGBL2, NPRL3,
BAHCC1, MESP2, FILIP1, FRAT2, LRRC56, ZNF213, CHID1, HAMP, ENDOV, UCP3, RUFY1, ZNF143, HPGDS, ZC3H6, PKD1L3, FRMD4B, SLC9A8, FOLR2, ZNF286A, ZBTB25, RASSF9, DENR, DNAAF4, NDNF, TTC38,
ZKSCAN3, SPATS1, KLHL6, IFT46, B4GALNT3, MCM8, BEND3, ATP8B1, DPH5, OFD1, ITGB3BP, CEP70, PUS10, ZNF112, NCMAP, MPG, SERINC4, CPNE1, TEK, SERINC5, ADH1A, ARMH3, XRCC3, GAS2L3, ZBTB22,
CDC14B, MINAR2, TMEM175, RFC3, CCDC7, CARF, GSTA2, MYCT1, NEURL2, PIGW, LYRM9, SP1, TUT4, PSMB9, FRAT1, RBL1, RIBC1, AAAS, DMRTC1, ZNF25, CWF19L2, TMPRSS11A, DENND10, MAB21L3, NSUN3,
ZNF707, SLC40A1, NUP42, DCAF17, ZNF136, STX17, ZNF274, VSTM5, SLAMF9, SDR42E1, SDHAF1, LIN54, AMMECR1, LACTB2, EVPL, RTEL1, DDX59, GABPB2, USP40, STX2, CHAF1A, SNAPIN, CREB5, RIOK2, WDR11,
ELOVL2, ACCSL, MALT1, MYBPC2, TGFBR2, SIRT5, CIRBP, CCDC116, GLB1L, KDM4D, NKAPL, SEMA4C, TTC5, MOCS1, KLKB1, KCTD18, CLN6, ORC3, COMMD8, APBB1IP, KICS2, PRKAA1, SORCS1, TCF19, TRIM45,
DENND10P1, HSCB, HTR5A, DENND2C, EGF, FOS, SFT2D3, HLCS, PERP, SLC38A4, TRAF3IP2, POLD4, GTF2A1, BEST1, GSTA3, ENY2, MORN1, TMEM80, ATAD5, SCYL3, GCNT1, BRD8, SPATA24, PHF12, ACR,
JRK, EIF2B3, ZNF267, ALG6, CD46, CYP4F2, MRLN, GREM1, TRIM13, GID8, POLM, RWDD3, ZNF91, OPN4, SEPTIN10, AP5B1, RCOR2, EXO5, ARMCX5, DNAAF8, CETN3, DNAAF19, SETDB2, IRAK1, ZMYND12,
FANCI, NSL1, NCAPG2, MELTF, DDHD2, MCM9, TMEM53, HMGXB4, FBXO8, ZNF641, CEP72, UIMC1, GPR137B, PM20D2, LUC7L2, MTF2, ASB14, QTGAL, PRIMPOL, TSACC, FBXO32, CASP7, UFD1, SIGLEC6, TMEM18,
ZNF446, MYADML2, ING5, BMF, DCLRE1C, ZFAND1, MMUT, ZNF670, MPLKIP, LMCD1, MBIP, HEYL, TIPIN, RUBCNL, ZMAT1, CPXM1, NEMP1, TRMT13, SOX1, PLA2G4E, EDN1, NT5DC1, PRORP, GSTA1, TMEM209,
MEX3B, UNK, ABCB8, TRPV3, IGHMBP2, GFPT2, DCLRE1A, ZNF507, ZNF107, CDON, HDDC2, FOLR3, LPCAT3, POLI, NAGA, ZNF395, SP140, ZKSCAN4, GALC, ITK, ZKSCAN2, LIPH, TGFB2, RFX5, FRG2C,
SLC37A1, FAM246A, PNMA1, RBBP6, SP140L, SLC67A2, ENTPD3, RASSF7, TRIM68, FCN2, CCDC14, ADH1C, SPECC1L, MIR138-2, ANKRD16, MLST8, TMEM198B, DFFB, GPR84, CD2AP, COL19A1, AXIN2, IKBIP, KIF18A, ELP6,
CASP9, SOX12, MYLIP, CD180, UEVLD, CFAP74, DDIAS, FOXRED1, RAB34, OR10V1, BCL2L11, OGG1, UGGT2, HLA-DMB, CX3CR1, SP4, ACSM3, MAOA, ZBED5, WDR5B, HILPDA, HAUS5, PPT1, SLC22A5, IFNAR2,
RECK, TMEM135, BLM, FAM89A, MICAL1, PRRT4, PCGF2, ZCCHC4, OSGEPL1, MRNIP, ZNF2, NEIL2, LRRC28, BRD2, EIF4B, SP100, CLEC2D, TINF2, FHL1, LRRC8D, IKZF4, OPALIN, ZNF217, SRSF5, ZRANB2,
PRND, PFN4, SLC35B3, CLCC1, ADH1B, MMAB, ZNF512B, SEPHS1, KIF15, KLHL35, BBS10, CCDC17, ANO6, COA7, SLC44A2, NAGLU, SUPV3L1, GZMK, COL17A1, ZNF99, ULK4, WDR73, PLAG1, PHF7, CWC27
